Set: Utx Morphology Resolving Bivalent GSE152448 1
Species: Homo sapiens
Database: Enrichr library RNAseq Automatic GEO Signatures Human
Study: GSE152448
Set type: genes differentially expressed between conditions of a GEO RNA-seq study

Up-regulated or higher (250):
FBXW4, ACY1, TP53I3, FLNA, AIFM2, ITGB1, RP11-763B22.7, TPM1, GNS, FAT1, PCDHGC3, PRSS23, ACTN1, ABLIM1, GDF5, ANKRD20A4P, DENND2B, ZNF630, MYH15, CYB561A3, TEKT1, LRRC15, RIBC1, NUAK1, SETD9,
CA2, NRP1, SDC2, DSEL, PALLD, QTGAL, SPINT1, LSR, AOPEP, RPE65, TAF13, TNNC1, LMAN2, CALD1, DLEC1, AC004754.3, BMP7, LRATD2, HM13, TRPM3, CTNNA1, RBM47, RGS4, HOATZ, DNAI4,
SLC38A12, ENO4, ZDHHC16, ZDHHC1, PARP10, VCL, PTPN21, CDC42BPA, TENT5C, CNN2, AC010970.2, CPS1, NUTF2, DIPK2A, MYL6, RP11-288H12.3, NEU4, ACOT2, FANK1, SLC31A1, RTKN, ANXA2, GAREM1, CC2D2A, SLC39A7,
GJA1, PCDH7, TPM3, ANXA3, TEX261, SLC25A30, TMBIM4, IRS1, NR5A2, SLC7A8, LMAN2L, ZNF521, CFAP144, IDE, UAP1L1, ACTA2, CDK2AP1, ADCY6, FBN2, MAF, SLC27A6, AK8, DNAH9, CLDN1, SDSL,
SPRY4, AMOTL2, PCDHGA9, CFAP46, SLC7A6, XCR1, SLC4A11, ARL16, ZNF671, SLC35A5, VAMP3, LRRC37A3, TM4SF18, CFAP45, SPNS1, CFAP77, DIO3, RFTN1, MYL12B, RPN1, JUP, ABCC10, AP3B1, KITLG, RP11-1016B18.1,
CFAP65, SLIT2, SPTBN1, SPATA17, BCL2L11, CCDC107, AMIGO2, SPTBN5, DYNLL1, RPS18P9, SPRY1, AAGAB, GPR137, CDH6, SPP1, TCTA, TMEM230, PPL, DKK1, THBS1, MYO7B, ZMYND10, WDR45, UNC5D, MEST,
SC5D, RCBTB2, RGS5, MYH9, COL26A1, DSP, ZMPSTE24, GOLGA8M, TLN1, CLDN6, RSPH10B2, EPAS1, IPO4, AJUBA, GMNC, ZNF154, HTR1B, FZD1, STK36, AHDC1, GRM7, CTSD, BMP2, ASPSCR1, EXT1,
CARD6, CDK14, GRM8, RIN2, CNN3, ANKRD42, PEPD, ZBTB9, ARPC4, TAGLN, RP11-520B13.8, MIOX, COG6, SPATA1, CERS2, POLR2L, CYB5R2, F5, ADGRL3, RSPH1, PRR22, STYK1, DEF6, ARHGDIA, MTHFS,
CPPED1, RHOU, TMED1, TMTC3, SPATA18, ABCA12, KCNJ2, SS18, ISM1, CFAP47, ANXA8, TGFB2, SNX17, AACSP1, SNAP23, TPBG, TNFRSF10D, ADI1, SLC2A6, PHACTR2, TSPEAR, RP11-21I4.3, WDR1, DNAI3, TVP23C-CDRT4,
BDNF, KCNJ13, GPX1, OSBPL10, TMEM132C, SLC35B1, CFAP52, ATG101, TM4SF1, RPN2, TGM2, CD96, CXCL1, KIF1C, OVCH2, WNT9A, LHFPL6, SPAG6, PRCP, BBOF1, DAPK3, TBC1D9, CDKN2A, KLHL29, GALNT4

Down-regulated or lower (250):
ABAT ABCG4 ACTG1P17 ACYP1 ADAMTS6 AGO4 AK3 ALDH1B1 ANKRD36C ANKRD9 ARHGAP32 ARID3C ASIC1 ATP6V1B1 ATP8A1 BCAS4 BEND4 BMP8A C11orf96 C17orf58 C2orf72 CACNA1H CACNB4 CAMK2A CAMK2N1
CAMKK1 CARMIL1 CARMIL3 CASKIN1 CBARP CCDC136 CCDC144CP CCDC175 CDCA7L CDK18 CDKN2C CDT1 CELSR2 CGREF1 CHRDL1 CIB2 CMTM8 CNTFR CPLX1 CRB1 CSPG5 DACH1 DBNDD2 DCST2 DENND5B
DHRS11 DMC1 DMXL2 DNAJC25-GNG10 DNM1 DPP4 DTX4 DYRK2 EBF4 ECI1 EDNRB EFHD1 EFHD2 EMID1 ENHO ERLEC1P1 ETFB FAM131C FAM171A2 FAM219A FAR2P1 FAR2P2 FEZ1 FGFRL1 FXYD2
GALP GAREM2 GCSH GLCCI1 GMIP GNAI2 GNAO1 GNPDA1 GP1BB GPRIN1 GRIN2D GRIPAP1 H1-10 HACE1 HAPLN2 HBQ1 HDHD5 HES4 HFM1 HMGA1 ID4 INPP4A INSYN1 JPH1 JPH3
KBTBD11 KCNH2 KCNK10 KCNN3 KLF13 KLF2P1 KLHL14 KYAT1 LIMCH1 LINGO3 LMTK1 LONRF1 LRP4 LRRC34 LRRTM2 LSM5 LUC7L3 MACROD1 MACROD2 MAMLD1 MAP3K10 MAZ MED15P9 MED30 MFHAS1
MIF4GD MLC1 MMD MPPED1 MTA3 MYO6 NHSL1 NKAIN4 NOTUM NPEPL1 NRARP NRSN1 NT5M P2RX3 PAIP2B PAK1 PANX2 PAQR9 PDLIM3 PDZD4 PHF19 PIANP PIK3R2 PIWIL2 PLCL2
PNMA2 POTEF POTEI POU3F4 PPA1 PPIEL PRIMPOL PRMT8 PRRT2 PSIP1 PTGR3 PTPN18 RAC3 RAPGEF2 RASA4B RASSF5 RBFA REPS1 RFXAP RMI2 RNF157 RNF220 RP11-219A15.1 RP11-364B14.3 RP11-553K23.2
RP11-613M10.8 RP11-797H7.1 RP13-726E6.2 RPL12P30 RPS27P25 RRAS2 RTP5 SACS SAMD1 SCN5A SCRT2 SEMA5B SEMA6B SEMA7A SFRP1 SGSM2 SH2D5 SHD SHF SLAIN1 SLBP SLC25A1 SLC25A36 SLC6A1 SMG1P6
SNX10 SOX12 SPATA13 SPINK5 SPIRE1 SPR SPSB4 SSBP2 STOX2 SYN3 TARS3 TBC1D1 TBCD TGIF2 THEM6 THEMIS2 TKTL1 TLE1 TMEFF1 TMEM123 TMEM145 TMEM178A TMEM278 TNFRSF13C TOMM20
TSHZ1 TSPAN5 TTBK2 TYMP TYRO3 UCK2 VARS2 VAX2 VOPP1 VPS37B VSIG10 WASF3 XYLT1 YPEL3 ZC3H12C ZDHHC2 ZNF138 ZNF316 ZNF367 ZNF579 ZNF609 ZNF704 ZNF737 ZNF768 ZNF775
